CPC006 MCF7 24H-6-diazo-5-oxo-l-norleucine-40.0
Homo sapiens, Enrichr library LINCS L1000 Chem Pert

Set type: genes differentially expressed after treatment with a drug or compound
Resource: https://clue.io/

Up-regulated or higher (57):
- ABL1 (ABL proto-oncogene 1, non-receptor tyrosine kinase)
- ARF6 (ARF GTPase 6)
- ARID4B (AT-rich interaction domain 4B)
- ASMTL (acetylserotonin O-methyltransferase like)
- BRD3OS (BRD3 opposite strand)
- CAPG (capping actin protein, gelsolin like)
- CAPZA2 (capping actin protein of muscle Z-line subunit alpha 2)
- CCDC15 (coiled-coil domain containing 15)
- CHAC1 (ChaC glutathione specific gamma-glutamylcyclotransferase 1)
- COMMD8 (COMM domain containing 8)
- CYLD (CYLD lysine 63 deubiquitinase)
- CYP1A2 (cytochrome P450 family 1 subfamily A member 2)
- DBP (D-box binding PAR bZIP transcription factor)
- DNMT1 (DNA methyltransferase 1)
- ENDOU (endonuclease, poly(U) specific)
- EXOSC4 (exosome component 4)
- FSD1 (fibronectin type III and SPRY domain containing 1)
- GTPBP8 (GTP binding protein 8)
- HNRNPH2 (heterogeneous nuclear ribonucleoprotein H2)
- HUNK (hormonally up-regulated Neu-associated kinase)
- HUS1 (HUS1 checkpoint clamp component)
- IFT122 (intraflagellar transport 122)
- IGHMBP2 (immunoglobulin mu DNA binding protein 2)
- IKZF1 (IKAROS family zinc finger 1)
- INO80B (INO80 complex subunit B)
- ITCH (itchy E3 ubiquitin protein ligase)
- ITGA2B (integrin subunit alpha 2b)
- ITGA4 (integrin subunit alpha 4)
- ITPR1 (inositol 1,4,5-trisphosphate receptor type 1)
- KBTBD2 (kelch repeat and BTB domain containing 2)
- KRT19P2 (keratin 19 pseudogene 2)
- KRT6A (keratin 6A)
- LGALS8 (galectin 8)
- LHCGR (luteinizing hormone/choriogonadotropin receptor)
- MAGI1 (membrane associated guanylate kinase, WW and PDZ domain containing 1)
- MARS1 (methionyl-tRNA synthetase 1)
- MPZL1 (myelin protein zero like 1)
- MTCL1 (microtubule crosslinking factor 1)
- MVB12B (multivesicular body subunit 12B)
- NFKBIB (NFKB inhibitor beta)
- NT5C (5', 3'-nucleotidase, cytosolic)
- OSBPL7 (oxysterol binding protein like 7)
- PCBD1 (pterin-4 alpha-carbinolamine dehydratase 1)
- PPP1R14B (protein phosphatase 1 regulatory inhibitor subunit 14B)
- PRAF2 (PRA1 domain family member 2)
- PRKX (protein kinase cAMP-dependent X-linked catalytic subunit)
- PRPF18 (pre-mRNA processing factor 18)
- PTMA (prothymosin alpha)
- RBKS (ribokinase)
- RNF167 (ring finger protein 167)
- SFRP1 (secreted frizzled related protein 1)
- SLC25A13 (solute carrier family 25 member 13)
- SYNRG (synergin gamma)
- TAPBPL (TAP binding protein like)
- TAX1BP1 (Tax1 binding protein 1)
- TXNRD1 (thioredoxin reductase 1)
- YME1L1 (YME1 like 1 ATPase)

Down-regulated or lower (53):
BCLAF1, PSMC6, BABAM2, HHEX, TWF2, CNTNAP1, ARHGAP25, BAZ2A, APBB2, IGL, ATP2B4, WDR26, SIRT5, DHRS2, TBKBP1, AKR1C1, IFNA2, GORASP2, EVA1B, CHD7, PVRIG, FAM234B, ATXN7L1, COL11A2, BLK,
CIB2, ICMT, DOCK6, DICER1, HADHB, COL8A1, CACNG4, CLDN7, CASP10, CPNE6, EPHA7, ADRB3, CSNK1A1, CHKA, DSCR4, LOC644450, BCR, BUB1, ATP6V0A2, KSR1, ABCA5, PUM2, PTK2B, DPYD, AICDA,
HLA-DMA, DAXX, NTRK2
